BA-68-FJ41_1uM
Homo sapiens, Harmonizome dataset NIBR DRUG-seq U2OS MoA Box Gene Expression Profiles

Dose=1uM, 8-(1H-indol-4-yl)-2,6-bis((3R)-3-methylmorpholin-4-yl)-7H-purine, FRAP1) Inhibitors;Mammalian Target of Rapamycin (mTOR targeting MTOR (Novartis, 60148794)

Link: https://pubchem.ncbi.nlm.nih.gov/compound/60148794
Set type: drug perturbation
Association: gene-drug perturbation associations by differential expression of gene following drug perturbation
Measurement: gene expression by RNA-seq

Increased expression (367):
RPL19, RPL13A, MT2A, RPS11, MRPL13, RPL28, RPS19, C19orf33, RPL18, NNMT, RPL37, RPL36, MT1E, RPS18, RPS9, TAGLN, RPS5, VIM, RPS10, TIMP1, RPL38, RPL12, RPL8, FAU, IL18,
RPL15, RPLP1, MDK, RPL3, RPL23, RPL10A, RPL18A, RPL35, S100A6, TMSB10, C12orf57, RPL7A, RPS16, DDTL, GPX4, SERPINE1, MZT2B, SERF2, SELENOM, GRN, IMPDH2, RPS28, RSL24D1, RPL32, RPS27,
MZT2A, EEF1D, PFDN5, RACK1, RPL27A, RPL26, RPS3, UBXN1, RPS15, RPS2, RPS21, NBEAL1, RPL29, COX6B1, UBA52, RPS26, CD63, RPL31, KRT17, MAGED2, PMEPA1, NOP53, RPL35A, ATP5MC2, SCAND1,
ALKBH7, RPL4, RPLP2, RPL22, BLOC1S1, SQSTM1, RPS25, CST3, HCFC1R1, TXNRD2, ETHE1, TSTD1, RPL41, ITM2C, TMEM256, ZNF581, CCN2, DNPH1, GPX1, VPS28, RPS7, EEF1A1, EIF3D, RPL5, UXT,
ITGB5, POLD4, TP53I3, ESM1, TMEM101, GAS6, MYL12B, OST4, RPL11, RPS29, GABARAP, CTSB, RPL30, ZNF90, KISS1, SSR4, TGM2, C5orf46, EIF3K, ID1, MCRIP1, ABHD14B, MICOS13, RPL27, VGF,
RPL14, RPS8, PHB2, NENF, RPL34, COX5B, ABHD14A-ACY1, GSTO1, DDOST, HLA-E, NME3, MIMS2, UBC, RPL37A, SNRPD2, PHC2, RPS13, NPDC1, NPC2, C19orf81, CATSPER1, GSTP1, GRINA, SMDT1, FDXR,
LY6E, C11orf68, NDUFA3, DMAC1, ERGIC3, COX4I1, RPS4X, RPS24, BLVRB, ETV4, FUOM, NME1-NME2, RPS6, SLC25A6, BAX, CAV1, RPS12, CLEC11A, HMGA1, HEXA, GSTK1, CCDC85B, COMTD1, SELENOH, DMKN,
MPG, TNFRSF12A, TMBIM6, VSTM1, UBB, MGST3, CD44, TPT1, EIF3G, RPS14, PHPT1, COX6A1, TPM2, RPL36A-HNRNPH2, ERCC1, UBALD2, A1BG, EEF1B2, DPP7, RHOC, ZNRD2, BEX2, EVA1A, ACTR1B, TRAPPC6A,
YIF1B, APEX1, CCDC142, VAT1, TMEM134, FAAP20, RPS3A, COL4A2, CD59, LRP10, SELENOW, CLPTM1L, ACTG1, RNASEK, SPNS1, RPP25L, FIS1, TMEM141, ATRAID, RPL6, SYTL3, CHLSN, SYCE1L, GLRX, NDUFB4,
MAFF, APRT, NDUFAF3, TRIP6, RPS17, GALE, IGFBP7, SAA2, ITGA3, TRMT112, TMEM258, RGL2, LGALS1, CHCHD5, TMEM219, NT5C, IFI27L2, NDUFB11, PSMG4, CLIC1, ELOB, DCDC2C, VMP1, RNASEH2C, ARHGEF1,
SFTPA2, SPSB3, AURKAIP1, RRAS, PIGT, FBXO17, C6orf15, PHLDA3, PRDX5, CUTA, GAA, PPP1R35, FKBP2, NAXE, GPAA1, RPL36AL, PPP1R13L, ECI1, KCNN4, EXOSC5, TSPAN4, CBX7, PCBP2, PDZK1IP1, ACAP1,
MFAP5, PLCD3, KRT18, PGLS, KIFC3, HDAC5, CD151, UNC13D, RNASEH2A, AMIGO2, PQBP1, GSTZ1, MAF1, TAF10, FES, PPP3CA, POLR1D, B4GALT7, TXNIP, KRT8, GSDMD, LYPLA2, YDJC, MPST, IL32,
CSNK2B, FCGRT, EIF3H, PABPC1, LRRC75A, PEX39, ING4, PAGE2B, SUMF2, CSKMT, MVP, EMD, SPATA20, RPL17-C18orf32, INHBA, ANTKMT, LAMTOR1, RPL23A, TBCB, S100A13, COPE, TEAD4, FRMD6, MAP3K14, COQ8A,
ITPA, ZNF593, TIMP2, YIPF2, RPL7, SNX8, ORMDL2, RPL9, BAG6, RNF5, GRHPR, SERTAD1, DPM3, YPEL1, RFNG, ABTB1, TOM1, SLC6A8, MUC12, HLA-B, TMEM54, AXL, TMEM205, EPHA2, UBXN6,
WDR35, MED29, TPGS1, MIF4GD, NSMCE1, AKR1A1, RFPL4A, YBX3, GDF15, CTSD, EGFR, ACD, MFGE8, MRC2, MYL12A, NDUFA2, CHURC1-FNTB

Decreased expression (316):
TPI1, RRM2, DDIT4, CENPM, SCD, PDLIM1, BIRC5, PHGDH, COTL1, MTHFD2, JPT1, PGK1, ITGAE, TACC3, DHRS2, DTYMK, MELK, EIF4EBP1, TFDP1, TUBA1B, HNRNPAB, MCM3, ENO1, XRCC6, TUBB4B,
FASN, KRT10, MTCH1, GLS2, CDCA5, KRT75, TMSB4X, CYCS, RAN, CHAC1, TUBB, GPT2, TUBG1, FADS2, FAM107B, TK1, HNRNPD, MYBL2, TFRC, DENR, DNAJC9, CDKN3, UBE2C, ORC6, FEN1,
AURKA, GSTM4, PRDX1, YWHAQ, ERG28, LDHA, SERPINH1, KPNB1, HSPA1A, DNMT1, USP39, CSE1L, CXCL14, ECHS1, SUV39H1, NUDT15, CCND3, VPS72, SDF2L1, SUMO2, UBL4A, PLCXD1, ELAVL1, OAZ1, CENPX,
SHMT2, EDN2, THY1, REXO2, EIF4G2, AP1M2, HNRNPA2B1, TXNL4A, SSRP1, UQCRFS1, DNAJC5, STMN1, VCP, TUBB2B, SMARCA4, LOC112694756, TEDC2, CA12, DEF8, SIVA1, CDC45, TYMS, MAB21L4, SRSF9, CCNE1,
DPYSL3, FDFT1, KDM1A, CDCA3, UPP1, ADNP2, PRPF4, TRIM16, FKBP4, DHCR7, PSPH, ANAPC7, FOXM1, EDARADD, C1QTNF2, CRABP2, PRPF19, JTB, HRCT1, MN1, ACOT7, PBK, RPN1, DNAJA1, PCMT1,
RBM14-RBM4, SRSF3, FSTL1, CDC6, YWHAH, EIF3B, XPO1, POLR3K, CALB2, EXO5, WFS1, RTCB, UBAC1, SRP14, MICA, YBX1, PSMD2, RNASE7, TIMM44, P4HA2, SHCBP1, RBM17, GPC1, TUBA4A, SLBP,
PDZD2, ADI1, CS, TAF9, KIF18B, AFG3L2, CBX1, PKM, CDC123, NCAPH2, TOP2A, SRSF2, KTN1, MRGBP, MAGEA3, MESD, CDCA8, NUP62, MKI67, CKAP4, BUD31, TOMM34, KANK2, GINS4, WDR82,
RAB7B, SLC1A5, GINS2, RRP36, LMBR1, MAGEA6, PGP, ALDH3A2, RNPS1, TRMU, SAFB, LRR1, TBCD, CLSPN, BNIP2, AKIRIN1, DNAJC8, USP5, POP7, RBM3, SNRNP25, FHOD1, DHCR24, HACD3, TUBB6,
ZWINT, VEGFA, POLR1A, PRKDC, POLA2, PJA1, UQCR10, PLCE1, SH3D19, NSD2, TMEM37, UGP2, EXOSC2, ACO2, POLR2E, DNAJB1, GLRX5, GINS1, PFDN1, BUB3, UBE2L3, CCT7, PTCD1, GTF3C5, MTHFD1,
SPPL2A, CNOT9, PDIA6, RAB8A, NDUFAF8, EIF5, PCLAF, CEP85, PARP2, MGME1, EIF3J, MSMO1, EHD4, BUB1, PAPSS1, FSCN1, BCAT1, CENPO, CKS1B, YWHAG, CMSS1, GOLT1A, SAR1A, CKAP2L, PACSIN2,
PSMD8, CALM1, MRM2, PSMA1, DHX15, SCO1, PGRMC1, FKBP9, BABAM2, POLR1B, SRFBP1, KIF4A, BUB1B, LUC7L, CENPF, CYB5A, RBM23, TTC1, TIMM23, TIMM22, SUPT16H, ATP6V0C, PSMD12, LRRC59, RANBP1,
MAP7D1, LRRC20, HS6ST1, TNPO1, NCAPH, MED10, KIAA0232, SFRP1, SLC25A23, MICALL2, YRDC, PRELID1, PGM1, NES, CENPA, MVK, TPST2, VKORC1L1, LPIN1, EIF2S1, KIF23, CAPN2, CENPU, IDH3A, IMPDH1,
PLK1, DBI, SLC1A4, CCT2, PTMA, MRPL48, BORA, CFH, SKA1, NEK6, RAP1A, TLNRD1, BRI3BP, MRFAP1, MPHOSPH6, ARL6IP1
